# AKT3 knockdown 96h A549

Organism: Homo sapiens
Source: Enrichr library L1000 Kinase and GPCR Perturbations
Set type: genes differentially expressed after knockdown, knockout, mutation or overexpression of the named gene
Resource: https://clue.io/

Up-regulated or higher (300):
LAMTOR5, FRMPD4, RFX3, RPL35A, SLC12A3, KCNJ14, ZNF154, ERN1, RYR3, POU6F2, SPMAP2, NIPAL2, COL4A6, OSBPL7, SLC28A2, TEX15, NPAP1, NXN, TBC1D2B, OXCT2, PLEKHO2, PSG1, CTSS, HOXB1, RPS28,
B4GALT1, ZNF571, GH2, MATN1, ZBTB6, RPL7, FGFR2, CRTAC1, PLEKHB1, SCAPER, CRELD1, SH3GL2, IRAK3, SEMA4F, TRIM23, FBLN2, KIF1A, PALMD, PLAAT2, C8B, CHAT, ST7L, TBCA, HADHB, RMC1,
PER1, IFNA4, TP53I11, TRBV10-2, TRAPPC13, CATSPERG, CACNA1F, OR10J1, HHLA1, LPAR2, TMEM35A, GCM1, MEAF6, EFR3B, BARX1, ZFHX2, RASAL1, TP53BP2, EMX1, LAMB4, BTN2A3P, VPS45, LY9, ZKSCAN5, RGS6,
LOC440792, CCNK, KRT5, GABRR1, EXD3, DOK2, MAPRE2, CLK3, RABEP1, GPA33, PRX, GRIN2A, CRYGA, PPIP5K1, GATA1, XDH, GPRIN2, GPR27, PI4KA, PIK3C3, ZZEF1, TMPRSS6, JAK3, ZNF614, TRIP11,
GTPBP1, BSPRY, CER1, SNX13, ECE1, URB1, ADGRB1, NCS1, BICDL1, NAA40, TBC1D30, NR6A1, ACKR4, PLA2G5, CPLANE2, SEMA6A, TBX1, TDRD1, TNFSF18, CX3CR1, SCRN3, MASP1, CDADC1, LPL, LOC100131510,
SYDE1, NEUROD6, CNTFR, PLA2G2E, CSNK1E, EPM2A, ACADM, MTOR, DRD1, MLN, FAM30A, PDGFB, OR2F1, POLH, PPP1R16B, APP, FOXL1, VPS52, NADK, DNAJA4, ITPKA, B3GAT1, TP53AIP1, B3GALT2, SLAMF8,
GNRH2, SERPINI2, SSBP2, DGCR6L, KCNB2, HTR2C, LTF, LORICRIN, MUS81, RPS17, SCN2B, TCEAL4, RREB1, PIK3CD, ADAM30, PRR15L, TNS4, HOXA6, PACRG, C1QTNF1, PLEKHG6, PSG9, LZTR1, RAD50, DLGAP4,
FGF23, NPY4R, MAS1, COQ9, HCG9, ZC3H14, ZNF345, OR2H2, KLF13, PDZRN4, ZNF682, LOX, SF3B1, HCLS1, SLC39A2, DCSTAMP, OMD, LHX3, TUB, MYLK3, BIRC3, NPR1, ST3GAL2, CALCR, MDM2,
ANKRA2, CLTCL1, KCNQ1DN, NOX1, CRKL, STX6, APLP1, NHLH1, MIER2, ZNF835, OR7E19P, ZNF214, MRPL41, DTX3, DIO2, TNFAIP3, PEX14, TRPM6, MRAS, ATF3, FOXK2, DEPDC5, CTLA4, CACNG3, SIX6,
GGTLC2, CYP2U1, BBS9, TAF1C, SCN10A, SP100, PIGZ, TAC3, FJX1, EIF4A2, PPIL2, GAB1, C5AR2, FGF16, RBBP9, PDE1B, ZNF586, TNFSF11, SPG7, CDX1, RAPGEF4, NT5DC3, EXOC2, KIF3B, THRB,
EGF, TF, CHRM4, ASMTL-AS1, ZBTB43, PAK3, ALOX12P2, KRTAP5-9, SSPN, JCAD, AVPR2, FLT3, EPHA1, LUZP1, ZNF589, TBC1D22B, SPINK4, SNN, RSRP1, ZIM2, CFHR2, MSX2, CCDC121, RSPH14, MCF2L-AS1,
RIMS2, GHRHR, CRYBG2, TTC3, NTSR2, PROP1, CCT8, GATA6, MR1, AKAP13, LGALS13, HS6ST1, SLC10A2, PLCB2, CCDC30, ANGPT2, ABCD1, ZNF302, RALYL, CETN1, IRGQ, RNFT1, ZNF225, NEBL, ZCCHC14

Down-regulated or lower (300):
ABCB8, ABCB9, ABCF2, ABCG4, ACAA2, ACOX3, ACSM3, AGFG1, AKAP4, ANGEL2, ANKMY1, ANKRD26, ANXA4, ARHGAP15, ARMC8, ASPM, BCL7B, BIRC5, BTBD2, BUB1, C1orf105, C1orf174, C2CD2L, CAPN11, CASC3,
CASKIN2, CCDC9, CCNF, CDC23, CDC25B, CDC6, CDKN2D, CENPA, CENPI, CHAF1B, CHMP7, CHTOP, CKAP2, CNOT9, CPA2, CPAP, CPLX2, CSRP1, CSTF1, CUTC, CYB5A, CYLC1, DDX28, DEAF1, DEGS1,
DEPDC1, DNA2, DTYMK, ECI2, EHBP1L1, EIF3M, ELF2, ELOVL1, EMID1, ENOX2, ENTPD2, FAIM2, FAM3A, FANCI, FASTK, FBXO21, FBXO7, FLOT2, FOXM1, FOXN2, FRG1, FTL, FUZ, G6PD, GALK2,
GANAB, GEMIN4, GLUD2, GMPPA, GNG12, GPATCH3, GPBP1L1, GPRC5B, GPT, GTF2A2, GTSE1, H1-10, H2AZ1, H3-4, H4C13, HAUS3, HAX1, HDAC3, HMGB1, HSPB1, IFI35, IGFALS, IGHA1, IL1RAP, INPP5J,
INTS7, IPCEF1, ITGAE, IZUMO4, KAZALD1, KCNK7, KIF18B, KIF20B, KIF24, KIF2C, KLHL7, KPNA2, KRR1, LAMA1, LDLR, LFNG, LIMD1, LOC399904, LPCAT1, LSM4, LSM5, LYZL6, MAD2L1, MADD, MAGEA11,
MALT1, MAN2B1, MAP2K2, MAP3K12, MAPT, MBD5, MCM10, MCMBP, MECR, METTL13, MIS18A, MLST8, MRM1, MRPS31, MRPS34, MRPS7, MSL2, MUL1, NABP2, NCAPG, NCAPG2, NDUFA8, NDUFAF3, NGDN, NME1,
NOC2L, NOL11, NUDC, NUDT13, NUP155, NUP188, OAZ1, OGG1, ORC5, OSGEPL1, PANK4, PARD3, PARP12, PAX9, PCBD1, PCBP3, PCOLCE, PHGDH, PLD1, PLK4, PMP22, PMS2P3, PNLIP, POLA1, POLE3,
POLR1E, POLR3F, POLR3G, PPAN, PPIC, PPIH, PPP1R14B, PPP4R1, PRKAA1, PRKAG1, PRKAR2A, PRM1, PRR3, PRRG2, PRRG4, PRSS8, PSAP, PSIP1, PSMB6, PSMC3IP, PSMD13, PSME1, PSME2, PSME4, PSPC1,
PTDSS2, PTMS, PUS1, PXMP4, RAB4A, RAC3, RAD54B, RANGAP1, RAPSN, RASSF7, RBMX2, RCC1, RCE1, RETREG3, RLIG1, RMI1, RNF31, RPL18, RPL29, RPL39L, RPN1, RPS3, RRP15, RSAD1, S100PBP,
SAC3D1, SART3, SCAF11, SCML2, SENP3, SF3A3, SF3B3, SFT2D2, SIRAL2, SKIC2, SKIC8, SKP2, SLC13A2, SLC18A3, SLC19A2, SLC25A38, SMURF1, SNRNP35, SNRPB, SP3, SPRR2C, SQSTM1, STAMBP, STK11, SYNPO2L,
SYNRG, SYPL1, TADA2A, TAF12, TBC1D10B, TBXAS1, TCP11L1, TEFM, TFPI2, TGFBI, THADA, TIMELESS, TINF2, TIPIN, TJP1, TMEM222, TNP1, TNPO3, TOGARAM1, TOMM22, TP53TG5, TRIM66, TRIP13, TRMT112, TSC22D4,
TUBA3C, TWF1, TYW2, UBA7, UCP3, USP7, UTP18, UTP25, WDCP, WIPF2, YARS2, YBX3, YME1L1, YOD1, YY1AP1, ZBTB7A, ZDHHC3, ZFP64, ZGPAT, ZMYM5, ZMYND10, ZNF22, ZNF484, ZNF8, ZSCAN32
